Organism: Homo sapiens
Source: Harmonizome dataset GEO Signatures of Differentially Expressed Genes for Gene Perturbations
Set type: gene perturbation
Association: gene-gene associations by differential expression of gene A following perturbation of gene B
Measurement: gene expression by microarray

Increased expression (259):
ACSBG1, ACSBG2, ACTL8, ADA2, ADGRD2, ADGRL2, ADM, AHNAK2, ALOX12, ALPK3, ALX4, ANGPT1, AOAH, APH1B, APOC3, AQP2, ARHGAP29, ARMC7, ARMCX1, ARSJ, ASB4, ASNS, ATP2B1, ATP2C1, ATP4B,
ATP6V1B1, AVP, BAIAP3, BLNK, BSN, BTC, BTN1A1, CACNB1, CALD1, CAMP, CAPN11, CBL, CCDC102B, CCDC15, CCNG2, CDA, CDC42EP3, CDK3, CFP, CHAC1, CLASP2, CLIP3, CLU, COL11A1, COL1A2,
COL3A1, COL6A3, COLEC12, CPA4, CRABP2, CREB3L1, CTH, CXCL10, CXCL12, CXCL14, CYP11B2, CYP1B1, CYP27A1, DAO, DDIT4, DDO, DDX6, DEFA6, DGKE, DIAPH3, DKK1, DLGAP1, DNAH7, DNAJC15, DPYD,
EHD3, ELOCP28, ENC1, ENOX1, EPB41L4B, EYA1, F2, FAM110B, FAM114A1, FAP, FAR2, FBN1, FGF4, FILIP1L, FLCN, FRMD4A, FSHR, GABRD, GAGE3, GAS2, GCKR, GDAP1L1, GDF15, GEM, GFI1B,
GHR, GJB3, GML, GPC3, GPNMB, GUCY1A2, HGD, HMGCL, HPN, HS1BP3, IFI44L, IFIT1, IGFBP5, IGHD, IGLV@, IL7, INHBE, INSIG1, ITGAX, KCNC2, KCNMB4, KLHL24, KRT13, KRT36, KRT85,
LBP, LIPE, LMTK2, LOC100127972, LOC730101, LOX, LRP10, LRRC17, LSAMP, LY6G5C, LY6G6C, MALL, MANBA, MME, MS4A3, MTMR11, MUC1, MYLK, MYT1, NEDD9, NEFL, NEFM, NES, NID2, NMBR,
NUPR1, OLFML2A, OR12D3, OR51E2, ORAI3, PARP6, PCK2, PCTP, PDE1B, PDGFRA, PDLIM1, PHLDA1, PI15, PIK3CD, PIP5K1B, PITX2, PLAC1, PLAT, PLAU, PLD1, PLG, PLIN1, PLK2, PLN, PNMT,
PNRC1, PPP1R3C, PRPH, PTX3, PYGM, PYHIN1, PZP, QPRT, RASL10A, RFX3, RGS20, RPL3L, RPS6KA2, RRH, RUNX1T1, RUNX2, S100A10, SAT1, SELENBP1, SEMA3A, SEMA7A, SLAMF1, SLAMF7, SLC10A1, SLC17A5,
SLC26A1, SLC6A9, SLC8A2, SLCO1A2, SNAI2, SORL1, SOSTDC1, SOX9, SPAG4, SPARCL1, SPATA7, SPINT3, SPRY1, SREBF1, SRPK3, SSBP2, ST8SIA4, STAP2, STC1, STIM1, STK17B, SULT1E1, SYT11, TAAR3P, TDO2,
TENM4, TENT5C, TFAP2B, TGFB1I1, TGFB2, TGFBI, TGFBR3, TH, TLE1, TLL2, TLR8, TM4SF5, TMEM100, TMEM187, TMOD2, TNFRSF8, TPK1, TPT1, TREML2, TRIB3, TTC21B, TTN, TUBA8, TULP1, TYRP1,
UNC5C, VCAM1, VLDLR, WNT4, ZAP70, ZCCHC24, ZFHX4, ZIC1, ZNF423

Decreased expression (219):
A4GNT, ABCG4, ABTB2, ADAM29, AEN, AMPD1, AVPR1B, B3GALT1, BAIAP2L2, BCL11B, BRIP1, C7, CACNB2, CADPS2, CAMTA1, CASS4, CCL4, CCND1, CCNE1, CCNE2, CD52, CD8A, CDC25A, CDCA4, CEL,
CER1, CHRNA5, CHRNB4, CLDN1, CLSTN2, CNPY2, CPEB1, CRYBB1, CRYGB, CSPG5, CTNNA3, CXCL6, CXCL9, CXCR4, CYP2C19, DAB1, DCLRE1A, DCLRE1B, DLL3, DNAH6, DUSP26, DYRK1B, E2F1, E2F5, EDN2,
EGR1, EGR2, EGR3, ENTREP1, ETS2, ETV7, EVX1, EXOC6B, FEV, FGF13, FGL1, FHL2, FLI1, FOS, GCH1, GDNF, GFRA2, GIPC2, GLP1R, GLRA2, GNA14, GNAT1, GPM6A, GRAP2, GSTT4,
GUCY2C, GYG2, H2AC6, H4C13, HAP1, HK2, HMX1, HOXB5, HTR1A, ICA1, IFNA4, IGF1, IGLV4-60, IL15RA, INHBA, IRX5, ITGB1BP2, JCAD, KALRN, KCNA5, KCNK13, KCNN1, KCNQ1, KDM7A, KIF17,
KIR2DL3, KIT, KLF2, KMO, KRT15, KRT38, KRT5, KRTAP9-9, LBH, LILRB1, LIN28A, LOC1720, MAF, MAFF, MC5R, METTL2B, MMP27, MMP8, MNX1, MOS, MSC, MX1, MYB, MYC, MYL11,
MYT1L, NEBL, NIP7, NKX2-2, NLGN4X, NPY1R, NPY5R, NR0B1, NR1I3, NT5DC3, OPRL1, OR12D2, PADI2, PARVB, PAX7, PCDH8, PCSK2, PEG3, PGPEP1, PIK3R5, PITX3, PKP1, PLA2G2E, POLR3K, POM121L9P,
POU4F1, PPARD, PPIF, PPP1R1A, PRDM11, PRKCB, PRR5L, PRY, PTGER3, PTGIR, PTPRJ, PURG, QPCT, RAMP2, RCOR1, RHOB, RHOH, RIPK4, RPL8, RRP9, RUNX3, SEC14L4, SERPINA3, SHISAL1, SIK1,
SLC1A7, SLC26A2, SLC29A1, SLC5A2, SLC5A6, SLC9A7, SMAGP, SNHG17, SOX14, SOX2, SPRR3, ST8SIA5, STAC, STEAP1, STEAP3, SUV39H2, SYTL2, TANC2, TBC1D5, TFDP3, TGM1, THNSL2, TNFRSF12A, TNFRSF21, TPSB2,
TRIB1, TRIM3, TRIM48, TRPM2, TRPM4, TSBP1, TXLNG, UBQLN3, UCN, UNG, VEGFC, VIPR2, WDR48, WNT2, XRCC3, YIF1B, YPEL5, YRDC, ZNF117

Gene set: EWSR1_KD_GDS4962_465_human_Ewing sarcoma and prostate cancer
Study: GDS4962
Link: http://www.ncbi.nlm.nih.gov/geo/query/acc.cgi?acc=GDS4962
